Gene list: BRD-K17258761
Species: Homo sapiens
Database: Harmonizome dataset LINCS L1000 CMAP Chemical Perturbation Consensus Signatures
Set type: small molecule perturbation
Association: gene-small molecule associations by differential expression of gene following small molecule perturbation
Measurement: gene expression by L1000 assay

Increased expression (22):
IKZF1 ETS1 RPAP2 PDS5A MEOX2 TBC1D1 ZNF667 ABCA11P PPP2R1B HEATR1 PRKAR2B IMMT ELOVL2 UTP20 GRAP2 WDR7 LALBA TOR1A DNTTIP2 GIT2 FRS2 KATNB1

Decreased expression (21):
SHB, PRPSAP2, GSTZ1, SGCA, YTHDF1, POPDC2, BIRC7, MASP1, LINC01565, HTR6, LMOD1, RUSC2, EDA, AOPEP, DES, ZMYM2, ABCB9, TLE6, CD1D, TBKBP1, NOX5
